Organism: Homo sapiens
Source: DSigDB
Evidence: expression signature from Connectivity Map microarrays

Down in HL60 cells (1):
DCTN1

Up in HL60 cells (40):
GNA13, STIP1, PRKAR1A, NXT2, RRM1, MAPK14, CDV3, CD44, NEK2, UBXN4, EIF2S3, CCNE2, LMAN1, HSPA13, ATP13A3, RAB6A, TMX1, CLIC4, MCM4, CD46, ITGA4, BCAT1, COPA, KCTD20, TMED2,
EXOC5, CPD, DDX3X, HMGCS1, MAT2A, API5, GTF2I, VAMP3, VPS37A, ADAM10, YWHAZ, ERLIN1, CXCL8, PSAT1, RCAN1

Down in PC3 cells (3):
- RPL14 (ribosomal protein L14)
- EEF1D (eukaryotic translation elongation factor 1 delta)
- MCL1 (MCL1 apoptosis regulator, BCL2 family member)

Up in PC3 cells (15):
- PIP5K1A (phosphatidylinositol-4-phosphate 5-kinase type 1 alpha)
- UBA6 (ubiquitin like modifier activating enzyme 6)
- TMED2 (transmembrane p24 trafficking protein 2)
- SPTBN1 (spectrin beta, non-erythrocytic 1)
- FKBP1A (FKBP prolyl isomerase 1A)
- YWHAE (tyrosine 3-monooxygenase/tryptophan 5-monooxygenase activation protein epsilon)
- RDX (radixin)
- ATM (ATM serine/threonine kinase)
- ILF3 (interleukin enhancer binding factor 3)
- PHLDA1 (pleckstrin homology like domain family A member 1)
- PRP4K (pre-mRNA processing factor kinase PRP4K)
- CANX (calnexin)
- UBE4B (ubiquitination factor E4B)
- PTP4A1 (protein tyrosine phosphatase 4A1)
- SKP2 (S-phase kinase associated protein 2)

Compound: tacrine
